GSE205021 3 V 2 FENOFIBRATE MOUSE
Mus musculus, Enrichr library RummaGEO DrugPerturbations 2025

Study: GSE205021
Set type: genes differentially expressed after treatment with a drug or compound
Resource: https://rummageo.com/

Up-regulated or higher (81):
- Nr3c1 (nuclear receptor subfamily 3, group C, member 1)
- Evl (Ena-vasodilator stimulated phosphoprotein)
- Stk35 (serine/threonine kinase 35)
- Ccnd1 (cyclin D1)
- Mzb1 (marginal zone B and B1 cell-specific protein 1)
- Phldb2 (pleckstrin homology like domain, family B, member 2)
- Svip (small VCP/p97-interacting protein)
- Ctps2 (cytidine 5'-triphosphate synthase 2)
- Stbd1 (starch binding domain 1)
- Sepsecs (Sep (O-phosphoserine) tRNA:Sec (selenocysteine) tRNA synthase)
- Hpgd (hydroxyprostaglandin dehydrogenase 15 (NAD))
- Slc35b2 (solute carrier family 35, member B2)
- Chn2 (chimerin 2)
- Gria3 (glutamate receptor, ionotropic, AMPA3 (alpha 3))
- Usp2 (ubiquitin specific peptidase 2)
- Commd10 (COMM domain containing 10)
- Stard4 (StAR related lipid transfer domain containing 4)
- C1rl (complement component 1, r subcomponent-like)
- ISOC2
- Nxpe2 (neurexophilin and PC-esterase domain family, member 2)
- Amn1 (antagonist of mitotic exit network 1)
- Thnsl2 (threonine synthase-like 2 (bacterial))
- Cd47 (CD47 antigen (Rh-related antigen, integrin-associated signal transducer))
- St13 (suppression of tumorigenicity 13)
- Gys2 (glycogen synthase 2)
- Rnase4 (ribonuclease, RNase A family 4)
- Lpar2 (lysophosphatidic acid receptor 2)
- Mpzl2 (myelin protein zero-like 2)
- Noct (nocturnin)
- Narf (nuclear prelamin A recognition factor)
- Klhdc7a (kelch domain containing 7A)
- Klf13 (Kruppel-like transcription factor 13)
- Slc23a2 (solute carrier family 23 (nucleobase transporters), member 2)
- Cabcoco1 (ciliary associated calcium binding coiled-coil 1)
- Shisa5 (shisa family member 5)
- Rev1 (REV1, DNA directed polymerase)
- Tgfb1 (transforming growth factor, beta 1)
- Erbb4 (erb-b2 receptor tyrosine kinase 4)
- St6gal1 (beta galactoside alpha 2,6 sialyltransferase 1)
- Smim30 (small integral membrane protein 30)
- Slc38a2 (solute carrier family 38, member 2)
- Lsmem2 (leucine-rich single-pass membrane protein 2)
- Dsg2 (desmoglein 2)
- Grem2 (gremlin 2, DAN family BMP antagonist)
- Nudt16l1 (nudix hydrolase 16 like 1)
- Syt1 (synaptotagmin I)
- Fgd3 (FYVE, RhoGEF and PH domain containing 3)
- Wfdc1 (WAP four-disulfide core domain 1)
- Prkn (parkin RBR E3 ubiquitin protein ligase)
- Arpc5 (actin related protein 2/3 complex, subunit 5)
- Hes6 (hairy and enhancer of split 6)
- Slc2a9 (solute carrier family 2 (facilitated glucose transporter), member 9)
- Atp11c (ATPase, class VI, type 11C)
- Per3 (period circadian clock 3)
- Dbp (D site albumin promoter binding protein)
- Per2 (period circadian clock 2)
- Bhlhe40 (basic helix-loop-helix family, member e40)
- Pbx1 (pre B cell leukemia homeobox 1)
- Adgrv1 (adhesion G protein-coupled receptor V1)
- Impg2 (interphotoreceptor matrix proteoglycan 2)
- Atxn3 (ataxin 3)
- Zbtb12 (zinc finger and BTB domain containing 12)
- Eif2ak2 (eukaryotic translation initiation factor 2-alpha kinase 2)
- Nr1d2 (nuclear receptor subfamily 1, group D, member 2)
- Inca1 (inhibitor of CDK, cyclin A1 interacting protein 1)
- Tef (thyrotroph embryonic factor)
- Capns1 (calpain, small subunit 1)
- Nr1d1 (nuclear receptor subfamily 1, group D, member 1)
- Mrpl27 (mitochondrial ribosomal protein L27)
- Coq10b (coenzyme Q10B)
- Scaper (S phase cyclin A-associated protein in the ER)
- Azin1 (antizyme inhibitor 1)
- Sltm (SAFB-like, transcription modulator)
- Arsk (arylsulfatase K)
- Gyg1 (glycogenin 1)
- Sc5d (sterol-C5-desaturase)
- Cotl1 (coactosin like F-actin binding protein 1)
- Wee1 (WEE 1 homolog 1 (S. pombe))
- Epha1 (Eph receptor A1)
- Nr3c2 (nuclear receptor subfamily 3, group C, member 2)
- Pcsk4 (proprotein convertase subtilisin/kexin type 4)

Down-regulated or lower (139):
Aass, Abtb2, Acmsd, Adnp2, Ahcy, Anapc16, Ankrd33b, Arhgap24, Asap2, Atoh8, Blcap, Bmal1, Bok, Btg1, Bysl, Cbx6, Cdk20, Cdkn1a, Chka, Cldn10, Clic3, Clpx, Cnksr3, Cntf, Coq8a,
Crip2, Cry1, Cyp27a1, CYP2F1, Ddc, Dennd2b, Desi2, Dgat1, Dhrs9, Diaph1, Dmxl2, Dnaja3, Dnmt3b, Dpp9, Dtx4, Dynll2, Emc8, Eml3, Epop, Ethe1, Fhip1a, Gpatch3, Gramd4, Gsto1, H1f1,
Hamp, Hdac6, Hdhd5, Helq, Hmg20b, Hoxd9, Il6st, Isyna1, Itga5, Itsn1, Kcnu1, Kifc3, Leo1, Leprotl1, Lgalsl, Lmo4, Loxl4, Lrrc15, Ltbp4, Mad2l2, Magix, Map4k4, Mark3, Mef2d, Mfap3l,
Micall1, Mmp17, Mocos, Mpzl1, Mreg, Mybpc2, Nat10, Ncoa5, Net1, Nexmif, Nfil3, Npas2, Nprl3, Nr6a1, Osm, Pex5l, Pi4ka, Pitx3, Pnrc1, Prkar2a, Psen2, Pxmp4, Rab11fip4, Rfxank, Rnf125,
Rnf144a, Rraga, S1pr2, Samd4, Sars1, Saxo4, Selenow, Slc13a2, Slc3a2, Slc43a3, Slc45a3, Slc4a9, Slco3a1, Smox, Sox18, Sox4, Spata19, Spring1, Srgap3, St3gal1, Stat5b, Tab2, Tars1, Tatdn2, Tmem11,
Tmem171, Tmem43, Tnfaip1, Tnfaip2, Tubb2a, Tut1, Txnrd1, Ube2g2, Ube2u, Usp6nl, Wdr49, Zbtb21, Zfr, Zg16
